Organism: Rattus norvegicus
Source: Enrichr library DrugMatrix
Set type: genes differentially expressed in rat or human cells and tissues after a compound
Resource: https://ntp.niehs.nih.gov/drugmatrix/

Up-regulated or higher (286):
Hspb8, Pdp1, Rpl32, Hipk2, Rapgef5, Atp5mf, Col4a1, Swi5, Prdx2, Phlda1, Fam162a, LOC120101643, Ak3, Chchd3, Kmt2b, Rps17, Sorbs1, Cryab, Mybpc3, Prodh1, Gpc1, Wdr45, C1qbp, Rps5, Hadhb,
Ehd2, Spsb1, Hspb7, Sparcl1, Acox1, Stx4, Ece1, Fth1, Tmod1, Mdh2, Gstp1, Txnip, Pfkm, Rnasek, Retreg1, Mrps35, P2rx5, Rps7-ps20, Etfb, Ppfibp1, Ckm, Lrg1, Nnt, Mtus1, Uqcrh,
Adamts9, Pdia3, Cebpd, Adra1b, Cox5a, Csrp3, Myh9, Kdelr2, Timp2, Zfp36l2, Cd36, Herpud1, Prkab1, Acads, Prdx1, Tgoln2, Ptgr1, Ccdc80, Npm1, Perp, Sert1, Cox8b, Cd63, Glod5, Penk,
Srrm2, Myl3, Ap2m1, Tnfrsf12a, Ndufs2, Sparc, Rps3a, Tceal9, Sesn1, Golm1, Dcn, Pmpca, Timm8a1, Atp5pb, Fyttd1, Ldaf1, Pln, Atf3, Nme2, Pttg1ip, Ghdc, Bag1, Tpt1, Col6a1, Lamtor2,
Pdk4, Araf, Mylk3, Cidea, Lcp1, Stmp1, Ldhb, Pabir1, Eef2, Tpd52l1, Pts, Tcea3, Fmc1, Tcf4, C19h1orf198, Arrdc2, Prkar1a, Ccl5, Id1, Timp4, Vegfb, Tpm1, Rpsa, Nt5e, Cycs,
Vps51, Galnt2, Arf5, Zeb1, Tgm2, Tmem82, Hmgn1, Ifngr1, Rab11b, Cct2, Hand1, Hmgb1, Man1c1, Kcnt1, Plcg1, Sod1, Rps8, Btg2, Mlycd, Nexn, Smad5, Pecr, Vegfa, Ndrg4, Acadl,
Acat1, Gatad2b, Ccn2, Scn1b, Acadvl, Tacr1, Acacb, Ube2b, Trim63, Bag3, Pde4dip, Pdlim1, Anapc5, Golga4, Htra3, Akr1c14, Rpl35a, Actn2, Cyp4b1, Ctsd, Srsf11, Plaat3, Chpt1, Cavin1, Nrep,
Popdc2, Itgb1, Atp5po, Ndufs6, Col6a3, Apoe, Fh, Hmga2, Psmb4, Cox7b, Psma6, Abca8a, Lrp1, Trim72, Per1, Got2, Psmc1, Hspa4, Sod2, Use1, Sox18, Nop53, Ndufa5, Lmod2, Dsp,
Idh3g, Smarcc1, Ybx1, Pkp2, Tomm20, Nek7, Igfbp3, Mgp, Sult1a1, Cdk19, Resf1, Dhdds, Rpl10, Sec31a, Pecam1, Lrpprc, Tnni3, Mxd4, Ivns1abp, Ttc7b, Slc6a8, Lmcd1, Lamb2, Hypk, Hddc3,
Luc7l2, Gmpr, Vps25, Lamp1, Parm1, Anxa5, Zfp638, Enc1, Pdk1, Cstb, Abra, Mmp2, Psma4, Pdk2, RGD1561181, Ndufb8, Gadd45a, As3mt, Ndufs7, Qki, Rnf130, Xirp1, Klf9, Fabp4, Fahd2a,
Depp1, Notch1, Nfe2l1, Rbm39, Apoo, Tnnt2, Atp6v1f, Ctla2a, Ramp2, Snrpel1, Ugp2, Coq3, Adprhl1, Atp5f1a, Rps10, Srsf5, Psme1, Wbp2, Gclm, Rpl10a, Rpl29, Obscn, Decr1, Psmd11, Cox6a2,
Tie1, Cxcl11, Slc4a1ap, Pnpla2, Alas1, Tob2, Tcp11l2, Eif4ebp1, Cav1, Dab2ip, Dot1l

Down-regulated or lower (313):
Acaa2, Acadm, Acta1, Actl6a, Adam15, Adora3, Afg3l2, Agl, Auh, Ahdc1, Akt1, Alas2, Alpk3, Amfr, Ankmy2, Ankrd9, Anp32e, Apln, Arid2, Arl2bp, Arl6ip5, Armcx3, Atp1b1, Atp2b1, Atp5mc1,
Atp5mc3, Atp6v0b, Azi2, Banf1, Bckdhb, Bckdk, Bmal1, Bola3, Bpnt1, Bsg, Btbd1, Bzw2, C18h18orf32, Ca14, Ca3, Calm2, Calm3, Card19, Cavin2, Cavin3, Cbx6, Ccdc51, Ccng1, Cd1d1, Cd74,
Cdc42, Cdc5l, Cggbp1, Chordc1, Churc1, Ciapin1, Cisd1, Clu, Coa5, Col4a5, Copa, Cops4, Coq10a, Cox10, Cox7a2l, Cpne3, Cpt1b, Cr1l, Csde1, Ctbp1, Ctdsp1, Cul3, Cxxc5, Cyb5a, Dars1,
Dctn5, Ddi2, Dhrs11, Dnpep, Doc2g, Dram2, Dync1i2, Dynll1, Dyrk2, Efr3a, Egln1, Egln3, Ehd4, Emc10, Emc2, Fblim1, Fcf1, Fhl1, Fhl2, Fitm1, Flna, G0s2, Gapvd1, Gars1, Gja1,
Gnb1, Golga7, Hadh, Hbs1l, Hcfc1r1, Hhatl, Hibadh, Hltf, Hmgn3, Hnrnpk, Hopx, Hrc, Hspa5, Hspa8, Hspb6, Hspe1, Htra1, Idh3a, Iftap, Igfbp5, Inha, Inhbe, Inpp5a, Ints14, Ipo7,
Irf7, Irx4, Itga7, Itgb1bp2, Itm2c, Kgd4, Klhl41, Kmt2c, Lage3, Ldb3, Ldha, Ldhal1, Lgals3bp, LOC100125365, Lsm5, Ltbp4, Maf1, Map1a, Mavs, Mbd3, Mcee, Mcrip2, Mdh1, Me3, Mef2a,
Mfn2, Mgat3, Micos10, Miga2, Mims1, Mlip, Mmp15, Mpc1, Mrfap1, Mrpl15, Mrpl16, Mrpl28, Mrpl41, Mrpl43, Mrpl45, Mrps12, Mrps27, Mrps33, Mrps7, Mrps9, Mtch2, Mvk, Myadm, Myh11, Nap1l4,
Ndufa10l1, Ndufaf8, Ndufb10, Ndufb11, Ndufb5, Ndufv2, Nedd8, Ngdn, Npc2, Nptxr, Ntmt1, Nudt4, Osbpl9, Otud4, Pacsin2, Pcbp1, Pcsk6, Pfdn1, Pfdn5, Pgam1, Pgk1, Phb2, Phldb1, Phospho1, Pitpnb,
Pitpnm1, Pkdcc, Pkig, Pklr, Plpp3, Plpp7, Pmp22, Pmvk, Pole4, Ppa1, Ppif, Ppp1r14c, Ppp1r18, Ppp1r3c, Ppp2ca, Ppp2cb, Prph, Prps1, Psmb3, Psmb7, Ptpn11, Puf60, Pyroxd2, Rarres2, Rbpms,
Rbpms2, Rere, Retsat, Rhoa, Rhot1, Rnf10, Rnpep, Rock2, Rpl23, Rpl39, Rps11, Rps15, Rps19, Rraga, Rsad2, Rtl8a, Samm50, Scmh1, Scn7a, Sdhb, Sdhd, Selenop, Serf2, Sf3b2, Sh3bgr,
Slc16a1, Slc25a3, Slc38a2, Sln, Smap2, Smtn, Snrnp27, Snx3, Son, Sorbs2, Spink8, St3gal6, Stmn1, Suclg1, Tcp1, Tfrc, Thap3, Tigar, Timm10, Timm17a, Timm21, Tle5, Tmcc2, Tmed7, Tmem134,
Tmem147, Tmem14c, Tmem256, Tmem38a, Tmem41a, Tmem50b, Tmem65, Tmpo, Tpm2, Tppp3, Trappc13, Trim28, Trim35, Tsc22d4, Tsen34, Tspan3, Tuba1b, Tubb4b, Tubb5, Ube2j2, Ube2l3, Ubl3, Ucp1, Ucp2, Uqcrc2,
Usp5, Vdac2, Vdac3, Wdr83os, Wls, Wsb2, Xpo7, Ybx3, Ywhah, Zbtb7a, Zfand6, Zfp330, Zfp36l1

Set: Lamotrigine-26 mg/kg in CMC-Rat-Heart-3d
